KTN1-AS1-ASO_G0186615_04-DEGs
Homo sapiens, Enrichr library FANTOM6 lncRNA KD DEGs

Set type: genes differentially expressed after knockdown, knockout, mutation or overexpression of the named gene
Resource: https://fantom.gsc.riken.jp/6/

Up-regulated or higher (113):
- TMEM102 (transmembrane protein 102)
- TNFRSF6B (TNF receptor superfamily member 6b)
- THBS3 (thrombospondin 3)
- REEP2 (receptor accessory protein 2)
- EEF1A2 (eukaryotic translation elongation factor 1 alpha 2)
- RINL (Ras and Rab interactor like)
- FBXO41 (F-box protein 41)
- PIP4K2C (phosphatidylinositol-5-phosphate 4-kinase type 2 gamma)
- TSKU (tsukushi, small leucine rich proteoglycan)
- CLU (clusterin)
- TM7SF2 (transmembrane 7 superfamily member 2)
- CFAP263 (cilia and flagella associated protein 263)
- FOXL2NB (FOXL2 neighbor)
- RHBDL1 (rhomboid like 1)
- FKBP1B (FKBP prolyl isomerase 1B)
- PTPRU (protein tyrosine phosphatase receptor type U)
- SACK1H (scaffolding CK1 anchoring protein H)
- SLC46A1 (solute carrier family 46 member 1)
- RARRES1 (retinoic acid receptor responder 1)
- ASPHD2 (aspartate beta-hydroxylase domain containing 2)
- PIP5KL1 (phosphatidylinositol-4-phosphate 5-kinase like 1)
- AMIGO2 (adhesion molecule with Ig like domain 2)
- TUBB3 (tubulin beta 3 class III)
- DOK4 (docking protein 4)
- LRRC15 (leucine rich repeat containing 15)
- SEMA4B (semaphorin 4B)
- TCEA3 (transcription elongation factor A3)
- CRIP2 (cysteine rich protein 2)
- PLAC9P1 (placenta associated 9 pseudogene 1)
- PIK3CD-AS2 (PIK3CD antisense RNA 2)
- LXN (latexin)
- CYB561 (cytochrome b561)
- LYNX1 (Ly6/neurotoxin 1)
- PPP1R3C (protein phosphatase 1 regulatory subunit 3C)
- PLEKHG5 (pleckstrin homology and RhoGEF domain containing G5)
- HAGHL (hydroxyacylglutathione hydrolase like)
- DNAJC4 (DnaJ heat shock protein family (Hsp40) member C4)
- RBP1 (retinol binding protein 1)
- NEFH (neurofilament heavy chain)
- TGFBR3L (transforming growth factor beta receptor 3 like)
- SIDT2 (SID1 transmembrane family member 2)
- CLIC3 (CLIC family member 3)
- AGAP11 (ArfGAP with GTPase domain, ankyrin repeat and PH domain 11)
- CHRNB1 (cholinergic receptor nicotinic beta 1 subunit)
- CTXN1 (cortexin 1)
- FIBCD1 (fibrinogen C domain containing 1)
- FAM53B (family with sequence similarity 53 member B)
- VWA1 (von Willebrand factor A domain containing 1)
- ADIRF (adipogenesis regulatory factor)
- GAL3ST4 (galactose-3-O-sulfotransferase 4)
- DUSP8 (dual specificity phosphatase 8)
- UNC5B (unc-5 netrin receptor B)
- CARD9 (caspase recruitment domain family member 9)
- PYCR1 (pyrroline-5-carboxylate reductase 1)
- NRP2 (neuropilin 2)
- ISYNA1 (inositol-3-phosphate synthase 1)
- COMTD1 (catechol-O-methyltransferase domain containing 1)
- INA (internexin neuronal intermediate filament protein alpha)
- RCOR2 (REST corepressor 2)
- IL27RA (interleukin 27 receptor subunit alpha)
- CA11 (carbonic anhydrase 11 (inactive))
- ST6GALNAC4 (ST6 N-acetylgalactosaminide alpha-2,6-sialyltransferase 4)
- ZBTB10 (zinc finger and BTB domain containing 10)
- SEPTIN4 (septin 4)
- MMP17 (matrix metallopeptidase 17)
- DNAJA4 (DnaJ heat shock protein family (Hsp40) member A4)
- PTGER1 (prostaglandin E receptor 1)
- SYNGR3 (synaptogyrin 3)
- RHBDF2 (rhomboid 5 homolog 2)
- PYCARD (PYD and CARD domain containing)
- LY6S-AS1 (LY6S antisense RNA 1)
- SRD5A3 (steroid 5 alpha-reductase 3)
- MAST3 (microtubule associated serine/threonine kinase 3)
- LGALSL (galectin like)
- CDKN1C (cyclin dependent kinase inhibitor 1C)
- PARP9 (poly(ADP-ribose) polymerase family member 9)
- CCDC74B (coiled-coil domain containing 74B)
- JDP2 (Jun dimerization protein 2)
- TGFB3 (transforming growth factor beta 3)
- CTSF (cathepsin F)
- NYNRIN (NYN domain and retroviral integrase containing)
- SEMA3D (semaphorin 3D)
- RILP (Rab interacting lysosomal protein)
- ESRRA (estrogen related receptor alpha)
- TSC22D3 (TSC22 domain family member 3)
- UACA (uveal autoantigen with coiled-coil domains and ankyrin repeats)
- MFSD6 (major facilitator superfamily domain containing 6)
- CRABP2 (cellular retinoic acid binding protein 2)
- AP1G2 (adaptor related protein complex 1 subunit gamma 2)
- VLDLR (very low density lipoprotein receptor)
- MTHFD2 (methylenetetrahydrofolate dehydrogenase (NADP+ dependent) 2, methenyltetrahydrofolate cyclohydrolase)
- CHCHD10 (coiled-coil-helix-coiled-coil-helix domain containing 10)
- NPW (neuropeptide W)
- MACROH2A2 (macroH2A.2 histone)
- FGF11 (fibroblast growth factor 11)
- SCARB1 (scavenger receptor class B member 1)
- DGCR6 (DiGeorge syndrome critical region gene 6)
- INPP5J (inositol polyphosphate-5-phosphatase J)
- METRN (meteorin, glial cell differentiation regulator)
- TLCD1 (TLC domain containing 1)
- STRA6 (signaling receptor and transporter of retinol STRA6)
- SEPTIN5 (septin 5)
- CKB (creatine kinase B)
- CRIP1 (cysteine rich protein 1)
- SAMD14 (sterile alpha motif domain containing 14)
- STXBP2 (syntaxin binding protein 2)
- P3H4 (prolyl 3-hydroxylase family member 4 (inactive))
- TYMP (thymidine phosphorylase)
- INPP5F (inositol polyphosphate-5-phosphatase F)
- NDRG4 (NDRG family member 4)
- SSH3 (slingshot protein phosphatase 3)
- ARL9 (ARF like GTPase 9)
- ANKRD35 (ankyrin repeat domain 35)

Down-regulated or lower (140):
- ABL2 (ABL proto-oncogene 2, non-receptor tyrosine kinase)
- ADAMTS12 (ADAM metallopeptidase with thrombospondin type 1 motif 12)
- ADAMTS6 (ADAM metallopeptidase with thrombospondin type 1 motif 6)
- ADPGK (ADP dependent glucokinase)
- ANKIB1 (ankyrin repeat and IBR domain containing 1)
- ANO4 (anoctamin 4)
- ANTXR2 (ANTXR cell adhesion molecule 2)
- ARHGAP10 (Rho GTPase activating protein 10)
- ARHGAP24 (Rho GTPase activating protein 24)
- ARHGEF28 (Rho guanine nucleotide exchange factor 28)
- ARL5AP3 (ARL5A pseudogene 3)
- ATL2 (atlastin GTPase 2)
- BFAR (bifunctional apoptosis regulator)
- BPHL (biphenyl hydrolase like)
- C12orf75-AS1 (C12orf75 antisense RNA 1)
- C2CD3 (C2 domain containing 3 centriole elongation regulator)
- CACNA2D1 (calcium voltage-gated channel auxiliary subunit alpha2delta 1)
- CCDC102B (coiled-coil domain containing 102B)
- CD274 (CD274 molecule)
- CDCP1 (CUB domain containing protein 1)
- CDH13 (cadherin 13)
- CDYL2 (chromodomain Y like 2)
- CEP152 (centrosomal protein 152)
- CFDP1 (chromatin remodeling protein CFDP1)
- CLN8 (CLN8 transmembrane ER and ERGIC protein)
- CNIH3 (cornichon family AMPA receptor auxiliary protein 3)
- CNOT6L (CCR4-NOT transcription complex subunit 6 like)
- CNTN3 (contactin 3)
- CPPED1 (calcineurin like phosphoesterase domain containing 1)
- CRADD (CARD and death domain containing adaptor protein)
- CXCL8 (C-X-C motif chemokine ligand 8)
- DEAF1 (DEAF1 transcription factor)
- DIAPH3 (diaphanous related formin 3)
- DIRAS3 (DIRAS family GTPase 3)
- DIS3L2 (DIS3 like 3'-5' exoribonuclease 2)
- DNAJC6 (DnaJ heat shock protein family (Hsp40) member C6)
- DPF3 (double PHD fingers 3)
- DSEL (dermatan sulfate epimerase like)
- DYNC1LI2 (dynein cytoplasmic 1 light intermediate chain 2)
- EPG5 (ectopic P-granules 5 autophagy tethering factor)
- EPS8 (EGFR pathway substrate 8, signaling adaptor)
- ERAP1 (endoplasmic reticulum aminopeptidase 1)
- FAM111B (FAM111 trypsin like peptidase B)
- FANCM (FA complementation group M)
- FMNL2 (formin like 2)
- FTX (FTX transcript, XIST regulator)
- FUNDC1 (FUN14 domain containing 1)
- FUT8 (fucosyltransferase 8)
- FZD8 (frizzled class receptor 8)
- GBF1 (golgi brefeldin A resistant guanine nucleotide exchange factor 1)
- GK (glycerol kinase)
- GREM2 (gremlin 2, DAN family BMP antagonist)
- HACD1 (3-hydroxyacyl-CoA dehydratase 1)
- HACE1 (HECT domain and ankyrin repeat containing E3 ubiquitin protein ligase 1)
- HCG18 (HLA complex group 18)
- HERC3 (HECT and RLD domain containing E3 ubiquitin protein ligase 3)
- HMGA2 (high mobility group AT-hook 2)
- IGF2BP3 (insulin like growth factor 2 mRNA binding protein 3)
- IL15 (interleukin 15)
- IPO7 (importin 7)
- JMJD1C (jumonji domain containing 1C)
- KCNK2 (potassium two pore domain channel subfamily K member 2)
- KISS1 (KiSS-1 metastasis suppressor)
- KITLG (KIT ligand)
- LAMA1 (laminin subunit alpha 1)
- LIMS2 (LIM zinc finger domain containing 2)
- LIN52 (lin-52 DREAM MuvB core complex component)
- LIN9 (lin-9 DREAM MuvB core complex component)
- LINC01085 (long independently transcribed non-coding RNA 1085)
- LOC401312 (uncharacterized LOC401312)
- LONP2 (lon peptidase 2, peroxisomal)
- LPCAT2 (lysophosphatidylcholine acyltransferase 2)
- MCC (MCC regulator of Wnt signaling pathway)
- MINDY4 (MINDY lysine 48 deubiquitinase 4)
- MTPN (myotrophin)
- MYOF (myoferlin)
- N4BP2L2 (NEDD4 binding protein 2 like 2)
- NDUFAB1 (NADH:ubiquinone oxidoreductase subunit AB1)
- NEXN-AS1 (NEXN antisense RNA 1)
- NIPBL (NIPBL cohesin loading factor)
- NLGN4Y (neuroligin 4 Y-linked)
- NOC3L (NOC3 like DNA replication regulator)
- NTM (neurotrimin)
- OPCML (opioid binding protein/cell adhesion molecule like)
- OXCT1 (3-oxoacid CoA-transferase 1)
- P3H2 (prolyl 3-hydroxylase 2)
- PASK (PAS domain containing serine/threonine kinase)
- PDLIM5 (PDZ and LIM domain 5)
- PHF8 (PHD finger protein 8)
- PITPNA (phosphatidylinositol transfer protein alpha)
- PLPP4 (phospholipid phosphatase 4)
- PLXNC1 (plexin C1)
- PRIM2 (DNA primase subunit 2)
- PRKAA2 (protein kinase AMP-activated catalytic subunit alpha 2)
- PRRX1 (paired related homeobox 1)
- PTAR1 (protein prenyltransferase alpha subunit repeat containing 1)
- PTGS2 (prostaglandin-endoperoxide synthase 2)
- PVT1 (Pvt1 oncogene)
- RAD18 (RAD18 E3 ubiquitin protein ligase)
- RBM6 (RNA binding motif protein 6)
- RFX8 (regulatory factor X8)
- RGS7 (regulator of G protein signaling 7)
- RTTN (rotatin)
- SCN9A (sodium voltage-gated channel alpha subunit 9)
- SGIP1 (SH3GL interacting endocytic adaptor 1)
- SH2B3 (SH2B adaptor protein 3)
- SLC36A1 (solute carrier family 36 member 1)
- SLC7A11 (solute carrier family 7 member 11)
- SLCO4A1 (solute carrier organic anion transporter family member 4A1)
- SMC6 (structural maintenance of chromosomes 6)
- SMURF2 (SMAD specific E3 ubiquitin protein ligase 2)
- SPIDR (scaffold protein involved in DNA repair)
- STC1 (stanniocalcin 1)
- STRIP2 (striatin interacting protein 2)
- SUCLG1 (succinate-CoA ligase GDP/ADP-forming subunit alpha)
- SYNC (syncoilin, intermediate filament protein)
- TJP1 (tight junction protein 1)
- TMCO6 (transmembrane and coiled-coil domains 6)
- TNFRSF11B (TNF receptor superfamily member 11b)
- TNKS2 (tankyrase 2)
- TOP6BL (TOP6B like initiator of meiotic double strand breaks)
- TRIM37 (tripartite motif containing 37)
- TRIM44 (TRIM family member 44)
- TRPA1 (transient receptor potential cation channel subfamily A member 1)
- TRPC4 (transient receptor potential cation channel subfamily C member 4)
- TSEN2 (tRNA splicing endonuclease subunit 2)
- TXNRD1 (thioredoxin reductase 1)
- UBASH3B (ubiquitin associated and SH3 domain containing B)
- UBQLN4 (ubiquilin 4)
- UHRF2 (ubiquitin like with PHD and ring finger domains 2)
- ULK4 (unc-51 like kinase 4)
- USP25 (ubiquitin specific peptidase 25)
- USP40 (ubiquitin specific peptidase 40)
- USP54 (ubiquitin specific peptidase 54)
- VCF2 (VCP nuclear cofactor family member 2)
- VCL (vinculin)
- WDR7 (WD repeat domain 7)
- ZNF140 (zinc finger protein 140)
- ZNF652 (zinc finger protein 652)
- ZNF710 (zinc finger protein 710)
